Organism: Homo sapiens
Source: Enrichr library LINCS L1000 Chem Pert
Set type: genes differentially expressed after treatment with a drug or compound
Resource: https://clue.io/

Up-regulated or higher (67):
CPN2 FMO2 CHIC2 SMNDC1 GOLPH3L CGREF1 CCDC6 GYS1 PSORS1C2 DENR BAIAP2 EHMT1 GNAI3 CCDC59 PPFIBP1 ATF4 ADAM11 PROS1 HCCS APEH TLCD3A FAM53C CLDN15 ATP6V1C1 HIGD1B
AGL CCL5 DHRS12 URI1 BHLHE40 CRADD MPC2 COBL C11orf71 ASMT XK BIRC2 PGM1 MTHFD2 GZMA ERAP1 PIK3R3 DAP BMP10 EPHA3 STK10 C1orf35 APOBR KIAA0753 CHRNG
GTF2H3 ALG12 CCT8 CNTN5 ARIH1 ATN1 HNRNPH2 KIF2C CAPN10 CAPN1 EPOR CYP3A43 CD47 CA14 PTK2B PRCP CGGBP1

Down-regulated or lower (43):
- ADAM10 (ADAM metallopeptidase domain 10)
- ADCK2 (aarF domain containing kinase 2)
- AGGF1 (angiogenic factor with G-patch and FHA domains 1)
- AMZ2 (archaelysin family metallopeptidase 2)
- ARID5B (AT-rich interaction domain 5B)
- ASS1 (argininosuccinate synthase 1)
- AURKA (aurora kinase A)
- BTD (biotinidase)
- CBLB (Cbl proto-oncogene B)
- CD40 (CD40 molecule)
- CILP (cartilage intermediate layer protein)
- COX7B (cytochrome c oxidase subunit 7B)
- DICER1 (dicer 1, ribonuclease III)
- DNPH1 (2'-deoxynucleoside 5'-phosphate N-hydrolase 1)
- DOCK6 (dedicator of cytokinesis 6)
- EED (embryonic ectoderm development)
- FAM149B1 (family with sequence similarity 149 member B1)
- FKBP4 (FKBP prolyl isomerase 4)
- GAS2 (growth arrest specific 2)
- HSPH1 (heat shock protein family H (Hsp110) member 1)
- IGFBP2 (insulin like growth factor binding protein 2)
- IGHM (immunoglobulin heavy constant mu)
- IL16 (interleukin 16)
- KIFC3 (kinesin family member C3)
- KNOP1 (lysine rich nucleolar protein 1)
- LMX1B (LIM homeobox transcription factor 1 beta)
- MELK (maternal embryonic leucine zipper kinase)
- MPP3 (MAGUK p55 scaffold protein 3)
- MYO1F (myosin IF)
- NFIB (nuclear factor I B)
- NRG1 (neuregulin 1)
- OR7C1 (olfactory receptor family 7 subfamily C member 1)
- PDIA6 (protein disulfide isomerase family A member 6)
- PHGDH (phosphoglycerate dehydrogenase)
- PIN1 (peptidylprolyl cis/trans isomerase, NIMA-interacting 1)
- PKLR (pyruvate kinase L/R)
- PRL (prolactin)
- PRPF4 (pre-mRNA splicing tri-snRNP complex factor PRPF4)
- RASA1 (RAS p21 protein activator 1)
- SMYD3 (SET and MYND domain containing 3)
- SNHG20 (small nucleolar RNA host gene 20)
- XBP1 (X-box binding protein 1)
- ZNF586 (zinc finger protein 586)

Gene set: CPC014 A549 6H-BRD-K40175214-10.0
